Organism: Homo sapiens
Source: Enrichr library LINCS L1000 Chem Pert
Set type: genes differentially expressed after treatment with a drug or compound
Resource: https://clue.io/

Up-regulated or higher (19):
ABCA1 ABHD4 ARID5B CHIC2 CLEC2B CTSG ERBB3 F2RL1 HAL IFI44L IGF2BP3 MAFF MEGF9 MX2 MYO6 PLAT TMX4 TNFSF10 VNN1

Down-regulated or lower (29):
AEBP1 ALCAM AQP1 AQP3 BEX4 BGN CEACAM6 CLIC3 DPYSL2 FHL1 FOLR1 GSTA1 HSPH1 ID1 MAGEA3 MAT2A NDRG2 OBSL1 PODXL PTGDS SCGB1A1 SEL1L3 SGK1 TAGLN TBC1D9B
TCF4 TMEM243 TPM2 XBP1

Gene set: LJP005 BT20 3H-NVP-BEZ235-0.37
